Down-regulated Genes In The Heart Of Dox Treated FRDAkd Mice At 16 Wk GSE98790
Homo sapiens, Enrichr library HDSigDB Human 2021

Study: GSE98790
Set type: gene signatures collected for Huntington's disease research
Resource: https://www.hdinhd.org/

Genes (525):
TMEM143 LRRC20 MAPRE2 DENND3 ULK2 SLC22A5 DEPP1 PEX6 CYP2D6 ACVR2B CAVIN4 SRL EEF2 TMEM82 MTFP1 RAPSN ARHGAP24 TSNAX PIK3IP1 CD300LG HEMK1 DDO GNA12 CRYBA4 LAMB2
DCXR MED25 DCAKD SLC12A7 LYNX1-SLURP2 PPM1K FLT1 AKAP7 MRPS25 ADAM19 OPTN NUB1 ADSS1 POLR2J3 HHATL CIB2 VDAC1 ACSS2 SORBS1 UBAP2L ZMYND11 TNNT1 CEP85 CAMK2A SLC25A26
PODXL2 TSC2 IFT81 DCUN1D2 LYNX1 MAVS PNPLA2 FBXO44 NUDT6 KLHDC1 PDK2 PGM5 INPP5A BCKDK FASTK SPTB APIP COQ9 RAB11FIP3 PLIN4 PRRC2B NAPRT SUDS3 AQP7 UBE3B
HTRA1 CTNNAL1 AKR7L GPT DHDH UBQLN4 LPIN1 PITPNC1 MED16 MGRN1 FKBP4 GAA NACC2 LMAN2L VEGFB SH3GL2 CA4 DNAJA4 SPR ACSL6 RMND1 MREG KYAT1 NT5DC3 GAB1
PDP2 MAPK14 AMZ2 SLC22A1 ASB10 CKM ETFB SESN1 P4HA1 TTC3 RHOBTB2 SLC25A11 CDC14B CDNF SLC25A47 ZDHHC7 GTPBP2 FAM220BP DGCR6L RDM1 AQP7B SYNGR1 CEP112 ENTPD5 LAMB3
TMEM205 SMTN CNST BCKDHA RETREG1 EPAS1 CDC14C IVNS1ABP MYZAP GMPR SMPD2 FOXRED1 FN3K CYP2B6 CYCS THA1P LMTK2 NRBP2 CEACAM21 COX10 P2RY1 PABPC4 TXLNB DPY30 AFG3L1P
SPRYD7 CYP2D7 DUSP28 OXLD1 OGDHL ATXN2 MACROD1 AKAP6 MAGIX ALDH5A1 SLC47A2 PLA2G12A PTDSS2 GJA5 CLCN3 NUDT8 ADPRHL1 VEGFA ECHDC2 HCN2 FOXN3 TMC7 EFNB3 TMOD4 LRRC14B
RGCC GATB ART4 PRXL2A STARD10 PCCB FPGT-TNNI3K GNB3 PPP1R3C SNAI3 LSMEM1 MOV10L1 KLF2 UQCC1 PCYT2 SH2B1 PGAP2 CBR1 CYFIP2 AKR7A3 TCF15 NOMO1 ACSS1 ANK1 IPO13
ASB2 PLEKHF1 RBM38 PAIP2B ZNF428 ACAT2 PSKH1 NOMO3 DOC2GP NFIX TMEM50B TCEA3 REEP5 INPPL1 SSPN MMAB ANO4 GPRASP1 CTF1 LRRC57 SPSB1 AK3 UBL7 IVD RXRB
WNK2 FAHD2A ESRRB ABHD5 ST3GAL3 FITM2 AGTRAP CAMTA2 MIGA2 FBXL22 FBXO31 AKAP1 MYOCD RORC AFMID SCUBE2 ROM1 DDRGK1 ATPAF2 ALDH4A1 PINK1 TGOLN2 RNF123 PANK1 TMPRSS13
MIF4GD TMEM63B PICK1 RBPMS THRSP SLC25A19 RCAN2 FHOD3 SH3KBP1 HDAC11 ANO10 POLR2J2 EGLN1 PFKL DPP8 RHOT2 KLHL21 LTO1 RTN2 USP46 KCNK3 TUFM GCDH LRRC10 CD59
TARS3 SELENBP1 ZNF691 HERPUD1 ENO3 EML1 KCNIP2 ACY1 REPIN1 ACY3 GPR22 ART5 COQ3 VLDLR MTOR TTN IGSF1 SPTBN1 CAMK2N1 RCSD1 LGALS4 BBLN SLC41A3 MRM3 SNRK
FLAD1 PLIN3 NFIL3 C1QTNF12 C1QTNF4 ABCC8 GUCD1 RIC8B MYBPC3 FITM1 OGDH SH3RF2 MCEE PROX1 ZFYVE21 SLC25A12 LRRC39 NPRL3 ZFHX2 REEP6 KMT5A CCDC117 AMIGO2 RILPL1 HRC
RARB ST3GAL5 CIDEA FMO1 FSD2 NUTF2 SRRM2 HDAC5 GZMM KANK3 BLCAP PXMP2 ETHE1 CLPTM1 RMDN3 OSBP2 DNAJB2 PPP2R5D SPAST PCCA SGCA MRPL4 HSPD1 HDHD5 TXNRD2
GRB14 INPP5E ACADS GHR TIMP4 RAB3A ASB13 RNF5 WBP1L TPCN1 ENTPD4 KCNV2 SCN4B CDKN1C NOMO2 CORO6 UNC45B TEF ABAT ZNF768 TANGO2 FAH NDUFS2 COG6 DUSP1
GRHPR SIRT2 F8A3 TNNI3K SLC25A42 NHLRC1 TECR DELE1 SLC47A1 TRAFD1 FNDC5 OPLAH TBC1D10C PPP3CC RPL3L FAM76A TTC17 MKNK2 FLVCR2 EXTL1 RREB1 LIMS2 CHPT1 IRX2 KLHL24
ABCB8 MYLK3 AKAP8L LDHD HJV SNN IDH3A OTOP1 MKKS GFER PCNT POLRMT DPYSL4 FAM131A CDH13 CISD1 MCF2L ABCC5 SLC24A3 RAPGEF4 WHRN ZFPM1 TOLLIP STRADB YBX2
ARHGEF19 UBE2B ANAPC16 NRDC FAHD2B DGAT2 MEIS1 PRF1 PAQR9 MEIS2 MGLL ZMIZ2 ABCC9 KLHL30 KIZ GCOM1 ABHD8 CACFD1 RETSAT AQP7P3 GCHFR HDLBP ADCY6 SORT1 TRPC4AP
CRAT CDS1 PRKAB1 ARHGEF15 RAP1GAP2 SLC17A7 PRPF19 PMM2 CDK16 LYSMD4 H2BC11 MLXIPL PFKFB2 EIF4A2 PACSIN3 TST ZNF394 RPS6KA2 SGK1 AP5S1 POLR2J CALCOCO1 KLF9 FAM234A MNMIP1
GSTK1 DCT PPARG NAA35 RSL24D1 TTLL1 GLO1 FBLIM1 ABLIM2 CCSER2 F8A2 AKR7A2 CDK5RAP1 RXRG GPT2 MUS81 POLR2M MRPL55 PERM1 PIGO MCRIP2 BAG6 EGLN3 PRODH EEF1A2
PYGM COA5 DRC8 ANKS1A EHD1 F8A1 AQP1 RAMP1 ZBTB17 BAG3 ESRRA PHKG1 SLC25A38 DGCR6 SLC4A3 PLEKHB2 DMAC2 FLCN FXN CAMK2B ATE1 RTL6 PFKM BCAT2 FAM220A
